Organism: Homo sapiens
Source: Harmonizome dataset LINCS L1000 CMAP Chemical Perturbation Consensus Signatures
Set type: small molecule perturbation
Association: gene-small molecule associations by differential expression of gene following small molecule perturbation
Measurement: gene expression by L1000 assay

Increased expression (1):
TCEA2

Decreased expression (1):
STAT3

Gene set: SA-1919918
